Set: WDFY2
Organism: Homo sapiens
Source: Harmonizome dataset CM4AI KOLF21J CRISPRi Gene Perturbation Atlas
Set type: gene perturbation
Association: gene-gene perturbation associations by differential expression of gene A following perturbation of gene B
Measurement: gene expression by RNA-seq
WD repeat and FYVE domain containing 2. This gene encodes a protein that contains two WD domains and an FYVE zinc finger region. The function of this gene is unknown. An alternatively spliced transcript variant of this gene may exist. [provided by RefSeq, Jul 2008] (NCBI Entrez Gene Database, 115825)

Increased expression (280):
DSG3, POF1B, APOBEC3A, TESPA1, SLC22A14, GPR179, AQP5, GMFG, C8G, SLC15A5, FAM228A, HAS1, OR2H2, TIGD3, LCP2, CFAP99, CCDC38, P2RY6, MYO7B, SMIM35, SLC36A2, PRMT7, NR4A3, TBATA, NYX,
JAML, NLRC3, VWA7, SKOR1, NXPH4, MUC5B, TM4SF20, KCNJ1, CX3CL1, TMEM191B, OSR2, CD209, MYBPC1, TNFSF15, ZNF662, PCDHB1, PKP1, PGBDF, GIMD1, CD300LB, MISP, CRYGA, TEKT1, IL2RA, ATOH8,
ASGR2, C2orf78, TPPP, OIT3, PRDM8, ERAP2, MEIKIN, OCSTAMP, CPB2, TNFSF10, CA1, SP7, TRIM74, SLC39A5, C11orf87, TDRD6, BIRC3, POSTN, TRPV5, RGPD4, FGF7, CIMAP1A, PNLIPRP2, SLC2A2, C1QTNF9B,
ADRB1, PAPOLB, BDKRB1, MYPN, WNT16, GDF7, ACKR5, OPN4, GPR35, ARX, CPNE8-AS1, AGA-DT, C1orf232, CIMAP1D, MCTS2, MINDY4B, GLYATL1B, SEPTIN12, TMEM225B, H2BW1, DEFB108B, C7orf57, SASH3, BARX1, GABRB2,
OR2A25, SLC22A11, SIX3, SLFN11, AGTR1, SELPLG, CLEC12A, PARP3, SLC6A4, KNG1, FOXD2, OASL, MYOC, C1QTNF8, GDF10, LDHAL6B, CD48, HPR, ESM1, THPO, DSG1, PTGDR2, GGT5, HEATR9, SLC6A20,
RASL11A, FOSB, SCGB1A1, PLA2G4D, IL9R, GP1BB, EBF2, KLK4, SST, IL12A, DNAJC22, SLITRK1, NT5C1A, MAGED4B, SLC7A4, POU3F3, PLGLB2, MORN5, MC5R, WDFY4, TMEM132E, GAB1, GLT1D1, PKDREJ, NIPAL4,
CDH16, ODF4, DRD2, LMOD3, IL19, ISL1, ADAM2, ANKRD20A1, SHOX2, TEX12, OR56A3, OPRK1, EXTL1, CST5, GSTT2B, TTC16, GLOD5, ISLR, LRRN4, LRRC25, OR13G1, AMDHD1, APOA1, SLC25A31, LMX1A,
STOML3, IL17B, OR52N2, WFDC10A, CLEC2B, SERPINB5, GPRC6A, MRGPRX3, CASQ1, LAMB3, DSPP, SLC34A3, ALLC, RNASE1, GLT6D1, FUT6, LHX8, GCGR, BTBD19, APOL6, ABCD2, RNF222, CYP2U1, GPR156, ERCC2,
THAP1, RRAGB, CA12, NLRP1, ARSD, GABRR2, TM2D3, HADH, H2BC4, TRIM71, PIK3C2B, HACD2, ZSWIM3, CCSAP, MYOCD, PRKAR1B, BIVM, SLC19A2, NMNAT1, SLC15A3, ZNF879, ZNF101, CD248, DHRS2, CLEC19A,
CD101, SLC26A7, ATP10B, RIPK1, SHC4, PADI1, FAM133B, MYOM1, PRTG, CTF1, PTGER4, S100A2, DYRK2, SOSTDC1, DEFB131B, GALC, NR4A1, NUMBL, SLIT2, ADSL, RGS11, EIF4G2, PKHD1L1, SHISA7, PDF,
SSBP3, TBP, MED9, SARNP, ZCWPW1, PRR5L, FAM217B, MTMR1, CCDC69, ZNF189, RMND5A, RBAK, VMA22, RGS17, FAABTP, ALKBH7, GGA1, ARHGAP39, RTN4, BCL10, CTTN, RBSN, ARL17A, THOC5, ACTR3C,
INTS9, KREMEN2, CTBP2, SLITRK5, RHOB

Decreased expression (119):
ELFN1, ESR1, CXCL17, NRIP2, PRB3, MASP2, CCDC81, TMEM40, KLRF1, WDFY2, PGM5, FMO1, MCHR1, KCNAB3, GJA9, CIITA, CHADL, WNT3A, GLRA3, CLDN9, ZBTB16, CYP2F1, TMEM233, LHX1, AKAP14,
GNGT2, PLD6, XIRP2, SMIM36, KLHDC8A, IP6K3, PLPP7, PPP1R14C, SEL1L2, GCNT3, CYS1, HLA-DOB, LY6G5B, SLC5A5, BTBD9, MUC19, CALCRL, GPR155, RAD54L2, TLK2, SMIM11, GPSM1, ELP4, ZNF324, SCARF2,
USP38, RBM33, ICE2, ITPRIP, PCF11, PSMB9, IRGM, RPL13A, UGP2, NTM, UPF3B, CNTN3, LSG1, GVQW3, NFIC, H4C11, ZNF160, PSD3, ISOC1, RRP1B, YTHDC1, CRYBA4, CRACD, CLCN6, DNAL4,
FAAH2, VWA8, ITGB1BP2, GTF2H2, SCFD2, GNAQ, ADD1, PARD3, CALCB, NPIPB13, PPP1R3D, COL9A3, BHMT, GDA, CTRL, TOPBP1, MRPS18A, TSHZ2, COL11A1, SLC2A13, PM20D2, PPP2R2B, H1-3, ACAT2, BLVRB,
BEND6, GMPPA, BICRAL, PTCH2, BMERB1, SLC6A15, TFCP2L1, DYNLT1, GABBR1, NR2C2, DCBLD2, PPFIA3, EML5, PRKX, PPM1F, PHLDA1, POMGNT1, MLX, MAFF
